# CNPY2

Organism: Homo sapiens
Source: Harmonizome dataset CM4AI KOLF21J CRISPRi Gene Perturbation Atlas
Set type: gene perturbation
Association: gene-gene perturbation associations by differential expression of gene A following perturbation of gene B
Measurement: gene expression by RNA-seq

canopy FGF signaling regulator 2.  (NCBI Entrez Gene Database, 10330)

Increased expression (245):
KLK15, CACNG3, LOC124900192, DRD4, CD48, AMN, GOLGA6B, GDF10, PGC, AADACL3, CER1, MILR1, NIM1K, ACOT12, MYO1A, EVI2A, LAMP5, SHE, P2RY8, TBX20, PRSS41, PDYN, EPPIN, RIMBP2, LILRA6,
MAGEA6, SLC5A1, SRMS, CFHR3, IGFL3, OR52A5, SPINK6, FOXL1, TSSK4, CDH5, PCDHGB3, UBE2U, BSX, RDH12, OR2AJ1, CPB2, MEIKIN, NPIPA3, BFSP2, CPLX3, ANKRD34A, OR12D2, TRIM74, TBX15, AZGP1,
SKOR2, KRT77, FOXR1, FETUB, TUBB1, GABRA6, ALPK2, STK31, PRKAG3, LOC107986837, CCDC9B, PTH1R, LTB4R2, HBG2, MYH6, KRT80, CEACAM8, CEACAM6, LY6H, ALPG, SMIM41, RNF227, SPMIP1, DRC5, PNMA6F,
H2BK1, C17orf113, LOC122526780, CTXND1, MAJIN, H2BW1, CRLF2, UGT2B4, PNPLA3, AMBP, TNFRSF14, MAGEB1, CLDN5, MAP1LC3C, MINAR2, PRB4, IL12RB1, ACTL8, THPO, HPR, CD79A, DDTL, OPN5, GSC, S100G,
S100P, INSRR, MYOG, FAM186B, SLAMF6, CD300LG, CMPK2, GRIN1, ZNF703, C18orf63, NXNL1, ADGRA1, FAM50B, WFDC1, NIPAL4, CPA2, CCL27, ITGBL1, BAIAP3, NUTM2A, MC5R, ACSM1, KIF4B, KRT13, KRT16,
TBPL2, OR9Q1, ODAM, IL36R, TRIM50, TMPPE, PFN4, RBBP8NL, ABLIM3, CXorf49C, CXorf58, EOMES, TTC24, DRC7, TCAP, PSG8, BCL2L15, MCCD1, LMOD2, LMOD3, TRIM31, TIPE2, IL1B, RAB40AL, SAMD5,
AGAP2, MARCO, ROM1, AQP1, CLEC2A, SPINT4, GCM1, RGS8, NLRP8, CLNK, ANGPTL6, ANXA1, ST18, ICAM2, OR10G3, DCST1, SLX1B, RNF39, GH1, HES2, COL22A1, GPT, CFAP410, LBP, PTPRB,
REM2, IPO7, ARID1A, PCDHA11, C1R, SCG2, NHSL2, PRMT9, LSAMP, GYPE, LDAF1, JPH2, USP11, IQCJ, FAN1, B9D2, IQCK, CTXN1, GYG2, CDC40, NOLC1, FAM107B, AP2M1, SEMA5B, NT5C3B,
HTATIP2, CANT1, CKAP2, SOX6, CLVS2, TBC1D2, TDRD5, EIF4A3, RESF1, PRDM7, ETV2, C6orf118, ZNF232, B4GALNT4, MANEA, HDDC3, MPZL2, SVEP1, RBFOX2, DNAJB7, PRDM1, TMEM50A, CCL5, C22orf23, MEP1B,
TBX22, PSMC6, PDLIM1, ABCA2, ZBTB20, GREB1L, PPP1R3D, ZNF8, DTNB, ARHGEF19, GNPTAB, EDNRA, MAPK13, HOOK1, TOMM70, POLR3E, HDGFL3, PHF13, CHMP7, NBPF1

Decreased expression (111):
SIAH3, SLCO2A1, ARHGDIG, APOBEC3G, TRAM1L1, MPZL3, MROH6, IRF2-DT, MFAP4, NHLRC1, YAF2, GABRA4, ZNF575, NXPE1, DUSP12, HES3, HRH1, HTR4, LCN10, NPFF, SLC36A2, UBE2L5, RIBC1, RTL5, CBFA2T3,
TMPRSS5, TPPP, SNX9, PEX12, SLC10A1, NTF4, AKAP6, PSAT1, GBGT1, RHOD, LIPA, MANEAL, BMI1, ARMC9, OAF, TMEM81, GRID1, CFAP96, NBR1, FGGY, TBC1D2B, SPDYE21, MMP26, SH3GLB1, ABCC3,
HOGA1, CASR, CORT, FRMD1, VCX, SETD9, SHPRH, TRIM24, KCNH3, GNL1, KIAA0825, TIAM1, SCP2, FSD1, FSAF1, ATP5F1E, EIF2AK3, SOCS3, NPIPA6, BAAT, FBL, SMPDL3A, GDF5, GPR37, ZSCAN29,
SLC14A1, SLC10A4, ANKRD31, CMYA5, SYT4, KIF9, TMEM272, FOXI3, LIMA1, ZSCAN22, IGFL4, GLYR1, EYA3, RFX2, FLT1, HAS3, PLD5, CDK12, ZCCHC24, WRAP53, KCTD12, EXT1, PRR36, SLC8A3, CA12,
NCR3LG1, SCUBE3, ZNF425, CALB1, STXBP1, PDZD4, H2BC14, ZFYVE26, EXOC7, ZNF138, PRKCQ
